Gene list: BRD-K22961642
Species: Homo sapiens
Database: Harmonizome dataset LINCS L1000 CMAP Chemical Perturbation Consensus Signatures
Set type: small molecule perturbation
Association: gene-small molecule associations by differential expression of gene following small molecule perturbation
Measurement: gene expression by L1000 assay

Increased expression (45):
SUZ12, POU4F1, CIAPIN1, RUVBL1, TMC6, ZNF204P, VPREB3, DYNC2H1, HS2ST1, PLA2G12A, IFT81, HOXB7, FTO, CD79A, HEY2, DAXX, POLR2C, HOXB6, ITFG1, NIPSNAP1, CD22, CRABP2, SYK, ANK3, CNKSR1,
ANP32E, NUP62CL, SLBP, TCN1, GOSR1, WLS, LRRC8E, BBS4, PAFAH1B1, LRCH4, ARIH1, WBP11, GSTK1, CRYBG2, MAP9, CCNI, CTBS, PRSS16, STYXL1, CFD

Decreased expression (46):
- DRAP1 (DR1 associated protein 1)
- TXNDC9 (thioredoxin domain containing 9)
- PAFAH1B3 (platelet activating factor acetylhydrolase 1b catalytic subunit 3)
- XIAP (X-linked inhibitor of apoptosis)
- CADM1 (cell adhesion molecule 1)
- DRD2 (dopamine receptor D2)
- RPRM (reprimo, TP53 dependent G2 arrest mediator homolog)
- CSF2 (colony stimulating factor 2)
- SERGEF (secretion regulating guanine nucleotide exchange factor)
- ENPP1 (ectonucleotide pyrophosphatase/phosphodiesterase 1)
- BANF1 (barrier to autointegration nuclear assembly factor 1)
- KCNC3 (potassium voltage-gated channel subfamily C member 3)
- ZBED2 (zinc finger BED-type containing 2)
- IL2 (interleukin 2)
- KMT5B (lysine methyltransferase 5B)
- SSX3 (SSX family member 3)
- ADM (adrenomedullin)
- ARFIP2 (ARF interacting protein 2)
- TMEM100 (transmembrane protein 100)
- IRGQ (immunity related GTPase Q)
- NUP98 (nucleoporin 98 and 96 precursor)
- TXNL1 (thioredoxin like 1)
- IL3 (interleukin 3)
- LYZL6 (lysozyme like 6)
- CHRNB2 (cholinergic receptor nicotinic beta 2 subunit)
- LIPT1 (lipoyltransferase 1)
- EEA1 (early endosome antigen 1)
- IKZF1 (IKAROS family zinc finger 1)
- DYM (dymeclin)
- LMO3 (LIM domain only 3)
- LIM2 (lens intrinsic membrane protein 2)
- GPRC5C (G protein-coupled receptor class C group 5 member C)
- ZNF143 (zinc finger protein 143)
- SLC18A3 (solute carrier family 18 member A3)
- DCAF4 (DDB1 and CUL4 associated factor 4)
- DRICH1 (aspartate rich 1)
- GPR32 (G protein-coupled receptor 32)
- CYP2R1 (cytochrome P450 family 2 subfamily R member 1)
- CRHR1 (corticotropin releasing hormone receptor 1)
- ZNF576 (zinc finger protein 576)
- MRPL17 (mitochondrial ribosomal protein L17)
- ODF1 (outer dense fiber of sperm tails 1)
- SLC26A4 (solute carrier family 26 member 4)
- CDK6 (cyclin dependent kinase 6)
- GPC3 (glypican 3)
- TEX30 (testis expressed 30)
